Organism: Homo sapiens
Source: Enrichr library LINCS L1000 Chem Pert
Set type: genes differentially expressed after treatment with a drug or compound
Resource: https://clue.io/

Up-regulated or higher (126):
- SLC5A6 (solute carrier family 5 member 6)
- APBA1 (amyloid beta precursor protein binding family A member 1)
- EPOR (erythropoietin receptor)
- ATP2B3 (ATPase plasma membrane Ca2+ transporting 3)
- ASMTL (acetylserotonin O-methyltransferase like)
- SORBS3 (sorbin and SH3 domain containing 3)
- AASS (aminoadipate-semialdehyde synthase)
- DHRS7 (dehydrogenase/reductase 7)
- CEP76 (centrosomal protein 76)
- CARMIL1 (capping protein regulator and myosin 1 linker 1)
- TCP11L1 (t-complex 11 like 1)
- COLGALT2 (collagen beta(1-O)galactosyltransferase 2)
- RADX (RPA1 related single stranded DNA binding protein, X-linked)
- FAM149B1 (family with sequence similarity 149 member B1)
- FAIM (Fas apoptotic inhibitory molecule)
- ALDH3A1 (aldehyde dehydrogenase 3 family member A1)
- COL1A1 (collagen type I alpha 1 chain)
- HIGD1B (HIG1 hypoxia inducible domain family member 1B)
- FBXL12 (F-box and leucine rich repeat protein 12)
- CCDC106 (coiled-coil domain containing 106)
- TFEB (transcription factor EB)
- CHD8 (chromodomain helicase DNA binding protein 8)
- ATXN2L (ataxin 2 like)
- ARHGAP35 (Rho GTPase activating protein 35)
- CPN2 (carboxypeptidase N subunit 2)
- EDEM3 (ER degradation enhancing alpha-mannosidase like protein 3)
- HAVCR1 (hepatitis A virus cellular receptor 1)
- PPARG (peroxisome proliferator activated receptor gamma)
- GRN (granulin precursor)
- COQ8A (coenzyme Q8A)
- SKIC2 (SKI2 subunit of superkiller complex)
- CCNB1 (cyclin B1)
- HNRNPAB (heterogeneous nuclear ribonucleoprotein A/B)
- ZC3H7B (zinc finger CCCH-type containing 7B)
- RHOV (ras homolog family member V)
- HSD17B11 (hydroxysteroid 17-beta dehydrogenase 11)
- HIGD2A (HIG1 hypoxia inducible domain family member 2A)
- CACNG5 (calcium voltage-gated channel auxiliary subunit gamma 5)
- ARG2 (arginase 2)
- CENPS (centromere protein S)
- GTF2H3 (general transcription factor IIH subunit 3)
- HNF4G (hepatocyte nuclear factor 4 gamma)
- CCR9 (C-C motif chemokine receptor 9)
- FDFT1 (farnesyl-diphosphate farnesyltransferase 1)
- MLEC (malectin)
- PLCE1 (phospholipase C epsilon 1)
- ALG12 (ALG12 alpha-1,6-mannosyltransferase)
- FMO2 (flavin containing dimethylaniline monoxygenase 2)
- BIRC2 (baculoviral IAP repeat containing 2)
- BBX (BBX high mobility group box domain containing)
- FLJ42627 (uncharacterized LOC645644)
- ENDOU (endonuclease, poly(U) specific)
- AKR1B1 (aldo-keto reductase family 1 member B)
- ATP2C1 (ATPase secretory pathway Ca2+ transporting 1)
- ADRA2A (adrenoceptor alpha 2A)
- ERAP1 (endoplasmic reticulum aminopeptidase 1)
- BCLAF1 (BCL2 associated transcription factor 1)
- TLCD3A (TLC domain containing 3A)
- BCL6 (BCL6 transcription repressor)
- TCERG1 (transcription elongation regulator 1)
- ADH5 (alcohol dehydrogenase 5 (class III), chi polypeptide)
- CACNG4 (calcium voltage-gated channel auxiliary subunit gamma 4)
- PRAMEF11 (PRAME family member 11)
- ARHGAP19 (Rho GTPase activating protein 19)
- COL10A1 (collagen type X alpha 1 chain)
- COIL (coilin)
- C11orf71 (chromosome 11 open reading frame 71)
- ITPR1 (inositol 1,4,5-trisphosphate receptor type 1)
- CDC40 (cell division cycle 40)
- C5 (complement C5)
- SH3BP5 (SH3 domain binding protein 5)
- C1orf35 (chromosome 1 open reading frame 35)
- HOMER2 (homer scaffold protein 2)
- GABRB3 (gamma-aminobutyric acid type A receptor subunit beta3)
- PAX4 (paired box 4)
- ACTG1 (actin gamma 1)
- DYNLT1 (dynein light chain Tctex-type 1)
- BMP10 (bone morphogenetic protein 10)
- CAPG (capping actin protein, gelsolin like)
- ABCA4 (ATP binding cassette subfamily A member 4)
- AK2 (adenylate kinase 2)
- DLEC1 (DLEC1 cilia and flagella associated protein)
- FAM153A (family with sequence similarity 153 member A)
- RAC2 (Rac family small GTPase 2)
- CYP51A1 (cytochrome P450 family 51 subfamily A member 1)
- CHRNA9 (cholinergic receptor nicotinic alpha 9 subunit)
- EN1 (engrailed homeobox 1)
- HDAC6 (histone deacetylase 6)
- CLN8 (CLN8 transmembrane ER and ERGIC protein)
- KIF5C (kinesin family member 5C)
- ACTB (actin beta)
- SIRT3 (sirtuin 3)
- CLDN15 (claudin 15)
- AQP1 (aquaporin 1 (Colton blood group))
- BLVRB (biliverdin reductase B)
- FGF5 (fibroblast growth factor 5)
- JPT2 (Jupiter microtubule associated homolog 2)
- LAP3 (leucine aminopeptidase 3)
- SLC14A2 (solute carrier family 14 member 2)
- CCL25 (C-C motif chemokine ligand 25)
- CA4 (carbonic anhydrase 4)
- ATP11A (ATPase phospholipid transporting 11A)
- SUB1 (SUB1 regulator of transcription)
- REEP5 (receptor accessory protein 5)
- DKK3 (dickkopf Wnt signaling pathway inhibitor 3)
- CAPN10 (calpain 10)
- NALF1 (NALCN channel auxiliary factor 1)
- ADAM11 (ADAM metallopeptidase domain 11)
- APBB1 (amyloid beta precursor protein binding family B member 1)
- ALPL (alkaline phosphatase, biomineralization associated)
- CDH3 (cadherin 3)
- ATP2B1 (ATPase plasma membrane Ca2+ transporting 1)
- ARHGAP33 (Rho GTPase activating protein 33)
- UTP14A (UTP14A small subunit processome component)
- IFT122 (intraflagellar transport 122)
- APOE (apolipoprotein E)
- EHMT1 (euchromatic histone lysine methyltransferase 1)
- DTNA (dystrobrevin alpha)
- CPD (carboxypeptidase D)
- HEMK1 (HemK methyltransferase 1, mitochondrial release factors N(5)-glutamine)
- CTF1 (cardiotrophin 1)
- AHR (aryl hydrocarbon receptor)
- DMWD (DM1 locus, WD repeat containing)
- GTF3C2 (general transcription factor IIIC subunit 2)
- ARIH1 (ariadne RBR E3 ubiquitin protein ligase 1)
- ZNF148 (zinc finger protein 148)

Down-regulated or lower (46):
- TMEM230 (transmembrane protein 230)
- CDH2 (cadherin 2)
- H2AC11 (H2A clustered histone 11)
- PLK1 (polo like kinase 1)
- OXCT1 (3-oxoacid CoA-transferase 1)
- DLK2 (delta like non-canonical Notch ligand 2)
- ALDH6A1 (aldehyde dehydrogenase 6 family member A1)
- CHIC2 (cysteine rich hydrophobic domain 2)
- ACTR5 (actin related protein 5)
- ATP6V0E1 (ATPase H+ transporting V0 subunit e1)
- GRK3 (G protein-coupled receptor kinase 3)
- IFNA2 (interferon alpha 2)
- PPP1R14B (protein phosphatase 1 regulatory inhibitor subunit 14B)
- KIAA0319L (KIAA0319 like)
- SRC (SRC proto-oncogene, non-receptor tyrosine kinase)
- KRT31 (keratin 31)
- EED (embryonic ectoderm development)
- STAMBP (STAM binding protein)
- C6orf62 (chromosome 6 open reading frame 62)
- SEC61A2 (SEC61 translocon subunit alpha 2)
- TMEM97 (transmembrane protein 97)
- CIAPIN1 (cytokine induced apoptosis inhibitor 1)
- HSPH1 (heat shock protein family H (Hsp110) member 1)
- CENPC (centromere protein C)
- CTTN (cortactin)
- ZBTB3 (zinc finger and BTB domain containing 3)
- AJAP1 (adherens junctions associated protein 1)
- MAP4K5 (mitogen-activated protein kinase kinase kinase kinase 5)
- RFPL2 (ret finger protein like 2)
- AMD1 (adenosylmethionine decarboxylase 1)
- SNTB2 (syntrophin beta 2)
- CDC16 (cell division cycle 16)
- MELK (maternal embryonic leucine zipper kinase)
- UBE2A (ubiquitin conjugating enzyme E2 A)
- STAT5B (signal transducer and activator of transcription 5B)
- ICAM3 (intercellular adhesion molecule 3)
- RAB27A (RAB27A, member RAS oncogene family)
- CD86 (CD86 molecule)
- CDC42 (cell division cycle 42)
- TIMM17B (translocase of inner mitochondrial membrane 17B)
- EML3 (EMAP like 3)
- AGGF1 (angiogenic factor with G-patch and FHA domains 1)
- SOD2 (superoxide dismutase 2)
- PGRMC1 (progesterone receptor membrane component 1)
- SPINK2 (serine peptidase inhibitor Kazal type 2)
- AKR1C1 (aldo-keto reductase family 1 member C1)

Set: CPC010 HEPG2 6H-BRD-K78385490-10.0
